Organism: Homo sapiens
Source: Harmonizome dataset LINCS L1000 CMAP Chemical Perturbation Consensus Signatures
Set type: small molecule perturbation
Association: gene-small molecule associations by differential expression of gene following small molecule perturbation
Measurement: gene expression by L1000 assay

Increased expression (288):
SCCPDH, VPS53, ETFA, SERTAD3, UCN, CUL3, MTNR1A, PRDM9, RFTN1, CCNK, TACR3, STK25, UROS, MYO15B, OR2W1, GUCY2C, NEFM, SSUH2, SNRPF, MYOZ2, C1orf105, ART4, ACADL, FSTL3, HSD3B1,
SOCS7, SCN3B, HS1BP3, GRPR, RBM39, CYP11A1, HJURP, HMHB1, CDK6, GJB4, GSK3A, SPAG8, CYSLTR2, POLR1D, NUDT15, TMEM259, LIPG, GPA33, RPIA, CLEC1A, MAS1, KRTAP4-7, H2BC14, BAK1, RIMBP2,
TNNT2, TNNI1, PLEK2, CSHL1, LGALS4, BDH1, HIGD2A, ALLC, SGCA, HMGB1, IZUMO4, STARD13, L1CAM, CSH1, PGF, IL22RA1, RAPGEF4, APOBEC1, NCLN, GREB1L, ADAM20, COL4A1, BPY2, PAX7, GH1,
GRIK4, ATP1A3, ILKAP, NME1, IL32, ZNF335, ZNRF4, DIPK2B, IGBP1, SLC2A4RG, AKT2, CDKN1A, PLA2G4C, TIMM44, KLHL1, RBMXL2, TTPA, EEF1A2, ACVRL1, TOMM20, LSM12, SNAI1, KRT84, THAP4, GTF2F2,
RENBP, SH2B2, APAF1, ACE2, SERPINB9, CBX4, MRPL12, SURF2, NMRK2, MED4, PRMT1, APOE, F2RL2, ACOT8, SLC25A42, RBCK1, STX1A, UAP1L1, RAP1GAP2, ATF6B, NT5C3A, ITPRID2, ABCB11, ARMC9, VWA8,
NDUFA10, CALCRL, BBLN, ULBP1, OXA1L, COL4A2, CEP85, TBX10, LRCH1, WNT16, DDN, EPAS1, BICDL1, GPR50, CNBP, ELOVL4, THRAP3, TPX2, CLIC3, PSORS1C1, KRT75, GSN, ACSS3, MAP4K2, UBE2S,
SLC17A9, RRAS, DSTN, DCAKD, ISOC2, HRH2, SNAP25, HEYL, FAR2, HTR1D, KIF17, EEF1B2, POM121L2, NUTF2, CACNB1, SYN1, RHOH, HNRNPUL2, PYY2, SLC17A4, TRPC5, NDRG4, NFE2L1, RPL26, VDAC2,
CLTB, EMCN, ACTB, LCT, GRK5, HTR1E, PRRG1, CCRL2, RPL14, RPL3L, TRIM31, CCT8, UBE2M, CDSN, TNNC1, BMPR2, IL33R, EFNA2, SAMD4A, ART1, PIP5K1B, FMO5, DMAC2, CHGB, PRPH,
NEUROD6, SLC47A1, GPC4, BMP15, CTNNA3, CSRP3, BAX, LILRB1, RFX2, KCNK12, HS6ST1, MYH6, CACNB3, TSC1, HSPA9, IFI6, ANXA6, SDHAP1, MAB21L2, CEACAM5, ST6GALNAC4, CYP27A1, JPH3, OLA1, TH,
CNR1, SIT1, NR4A3, ELOC, PHF11, SIGLEC8, ELF1, TFDP3, GJD2, H2BC3, UGT2B28, NAA16, ATF4, LGALS1, PRR34, RAB5C, GPX4, PTPN21, GDAP1, AGMAT, NOC2L, MGAT4B, PSG4, TOM1L2, DDX39A,
RIMS2, ISG15, ACTMAP, MYH7, LRRC75B, VAMP2, ZFTRAF1, LONRF3, PPP6C, SLC14A2, MYCT1, C1QBP, ATP2A2, GCM1, NPY6RP, FNDC3A, UQCRC1, SMU1, AHCY, IRF7, CALML4, ZNF550, IRF8, TEK, RPL36AL,
IL21R, CDHR5, LAPTM5, MRPL34, NOL12, MDM4, PRR14, CDX2, SPPL2B, NRCAM, LATS1, CAPN10, FGFR4

Decreased expression (234):
PPIA, RPS18, RPL37A, PRSS16, ANGPTL2, SYNRG, TBP, ARG2, ELK4, PRAME, ADGRA3, RPS23, INPP1, IFT56, TMEM134, KRT15, PCCA, ZNF287, BTN2A2, RPL37, CCT6B, MMP16, ROPN1B, PLA2G12A, IFT70A,
UBE2L6, OLIG2, PDE9A, DPT, TGFBR3, WWOX, LMF1, RPL23A, NFYC, KRT13, ICMT, ENOSF1, TERF2, EEF1AKMT3, PDE10A, DNALI1, TP63, AGO1, WLS, SEPTIN7, RPL30, AUTS2, PDGFC, GALNT11, COA1,
TMPRSS11E, FAM149A, SLC35E3, AP3M2, TRIM44, BTN3A2, SFI1, MEIS2, GATAD1, AMFR, MAP3K4, NPHP4, PPIE, PPP1R9A, HOXD11, PRRG4, GPR161, ZBTB16, DAAM2, RPGRIP1L, KIF5C, CYP2F1, KPNA1, B3GAT1, MFSD1,
LCMT2, MCM9, DHRS1, NDUFB2-AS1, ZNF672, MAP6D1, TSPYL5, KIF2A, FOXA1, FOLH1B, PLPPR1, ACSM3, RNF144A, HMGN4, CPA1, CLBA1, NOTCH2, MED8, MSRA, TRPS1, LALBA, COL14A1, ZER1, OS9, PRRX1,
STK32B, CASC3, TCF4, ZNF629, GCLC, ZNF200, FRK, HGSNAT, CSN1S1, NR0B1, CTRC, RPL39, BTN3A3, RFC4, MR1, PIK3C3, TRIT1, GAS1, PSME3IP1, MON2, URGCP, SYNDIG1, GALNT1, BTN3A1, STK26,
SLC14A1, DPM3, PDSS2, TRIM38, THNSL1, FBLN1, PBX1, CFL1, ZNF212, GMCL1, PARL, ZBED5, VPS50, LRRC15, TOPBP1, UPK1B, IFT74, MUL1, KCNJ2, APPBP2, YES1, CSN2, STK38, ZSCAN16, PPP1R1A,
TXNRD3, SLC16A7, BLVRA, CTBS, NRN1, SRPK2, IRF2, PRKD1, PCDHGB4, ECM2, SETBP1, UGT8, CLCA4, MYO5C, KRT5, FAM20B, PANK2, TLE2, LONP2, PIP4K2C, NPRL3, FNTA, DUS2, ERLIN2, FAM204A,
ATP5F1A, BMPR1A, GFOD3P, OSBPL11, RANBP3, HS3ST1, TYW1, SOCS6, TCL1B, EFS, INTS5, JAK2, CYP4F3, HDAC3, PLCH2, CCNT2, TRIB2, PLAGL1, IKBKB, ADAM9, FGFR3, PTGDR, MEPE, GSTT2, E2F3,
CCPG1, NCALD, GPSM2, IFI16, ADD3, CLN8, CEBPD, SLC22A5, FAM50B, SCMH1, BEND5, EGLN1, TRIM27, CYLC2, DTNB, VPS41, LILRB5, CSAD, ENTPD3, ASTE1, OR7A17, ENAH, UBE2E3, TMEM63A, ATAD2B,
MAD2L1BP, CCS, LARP6, SETD1B, LRRC49, RMI1, FAM186A, TTC4, UMPS

Gene list: BRD-K69294714
